Experiment: GATA6 OE HESC HUMAN GSE69322 MTESR1MEDIA RNASEQ UP
Species: Homo sapiens
Database: ChEA3 benchmark signatures
Content: genes that go up after a single transcription factor is knocked out, knocked down or overexpressed (GEO study)

Genes (398):
ACLY, ACTA2, ACTB, ACTC1, ACTG1, ACTN1, ACTN4, ADAM19, ADAMTS12, ADAMTS9, ADD1, ADGRA2, AFF1, AFF4, AGRN, AHNAK, AKAP13, ALDOA, ALPK2, AMOTL1, AMOTL2, ANKRD1, ANXA2, ANXA6, APLNR,
APLP2, APOE, APP, ARCN1, ARF1, ARHGDIA, ARID1A, ARID3A, ARPC2, ATN1, ATP11A, ATP1A1, ATP2A2, ATP2B1, BAG6, BAMBI, BAZ2A, BCAR1, BCL9L, BMPER, BMPR2, BPNT2, BSG, CALD1, CALR,
CALU, CANX, CAP1, CAPN2, CCDC80, CCN1, CCND1, CD276, CD99, CDC42BPB, CDH11, CDH2, CDK6, CEMIP2, CFL1, CGNL1, CHSY1, CKAP4, CLTC, CNN2, COL18A1, COL1A1, COL27A1, COL2A1, COL3A1,
COL4A1, COL4A2, COL4A5, COL4A6, COL5A1, COL5A2, COL6A1, COL6A2, COL6A3, COL9A2, COLEC12, COLGALT1, COPA, CORO1C, CREB3L2, CRHBP, CST1, CTNND1, CTSB, CTSD, CTTN, DAG1, DCHS1, DHCR24, DHCR7,
DLEC1, DNPEP, DOK4, DSC3, DSG2, DSP, DYNC1H1, ECE1, EEF1A1P5, EEF2, EFNB2, EHD3, EIF4G1, EIF4G2, ELK3, ENC1, ENO1, EOMES, EP300, EPHA2, EPN1, ERBB4, ERRFI1, EXT1, FADS1,
FADS2, FARP1, FAT1, FBLN1, FBLN2, FBN1, FBN2, FDFT1, FDPS, FLNA, FLNB, FLNC, FLRT2, FLT1, FN1, FNDC3B, FRAS1, FREM2, FSCN1, FSTL1, FTH1, FTL, FURIN, FZD4, FZD5,
GANAB, GATA6, GDI1, GNAS, GNB1, GREB1, GTF2IP1, GTF2IP4, GTF3C1, HAND1, HAPLN1, HAS2, HCFC1, HDLBP, HEG1, HMGCR, HMGCS1, HOOK1, HSP90B1, HSPA5, HSPG2, HTRA1, HUWE1, HYOU1, IDS,
IGF2, IGF2R, IGFBP4, IGSF3, IL6ST, INSIG1, IQGAP1, ITGA3, ITGA5, ITGA9, ITGAV, ITGB1, ITGB5, ITPRID2, KCTD12, KDELR1, KDM6A, KDM6B, KDR, KIF5B, KLF6, KMT2D, KRT18, KRT19, KRT8,
LAMA1, LAMA5, LAMB1, LAPTM4B, LARP1, LASP1, LDLR, LHX1, LIFR, LMNA, LOXL1, LPIN1, LPP, LRATD2, LRRK1, LRRN4, LSS, MACF1, MAGED1, MAGED2, MAN1A1, MAP1B, MAP4, MAP4K4, MAZ,
MBOAT7, MEST, METAP1, MGAT5, MICAL2, MLEC, MMP14, MMP15, MMP2, MPZL1, MRC2, MSMO1, MSN, MT-ATP6, MT-CO2, MT-CYB, MT-ND1, MT-ND2, MT-ND4, MT-ND4L, MT-ND5, MT-ND6, MTATP6P1, MVD, MYADM,
MYH10, MYH9, MYL9, MYO10, MYO1B, MYOCD, MYRF, NCOA4, NDST1, NECTIN2, NEO1, NID1, NID2, NQO1, NRP1, NUDT4, P4HB, PACS1, PALLD, PANK3, PCBP1, PCDH7, PDGFRA, PDIA4, PDIA6,
PDLIM1, PDLIM5, PEG10, PFKFB3, PFKP, PGK1, PICALM, PIEZO1, PIK3C2A, PKM, PLD3, PLEC, PLEKHA6, PLXNA2, PLXND1, POLR2A, PPFIBP1, PRRC2A, PRRC2B, PRRC2C, PRSS23, PRTG, PSMD2, PTBP1, PTK7,
PTMS, PTPRD, PTPRG, PTTG1IP, PXDN, QSOX1, RABL6, RBFOX2, RBMS1, RERE, RGS5, RHOB, RHOBTB3, RRBP1, RTN4, S100A10, S100A11, SC5D, SEC61A1, SEPTIN11, SEPTIN9, SERPINB9, SERPINE2, SERPINH1, SH3PXD2A,
SHC1, SIPA1L2, SLC22A5, SLC25A6, SLC2A3, SLC4A2, SLC7A5, SLIT3, SND1, SON, SPARC, SPRY4, SPTAN1, SPTBN1, SQLE, SRC, SREBF2, SRGAP3, SRRM2, SSBP3, SSH1, ST3GAL1, STT3B, SULF2, SURF4,
SYNPO, SYTL5, TAGLN, TANC1, TEAD1, TFPI, TGFB1, TGFBI, TGOLN2, THBS1, TLE5, TLN1, TMSB10, TMSB4X, TNC, TNFRSF21, TNPO1, TNRC18, TP53I11, TPM1, TPM4, TRIM28, TRIM8, TRIO, TRIP12,
TRO, TRRAP, TTC3, TTN, TTYH3, TUBA1A, TUBB4B, TXNDC5, TXNRD1, UBA1, UBC, UBR4, UNC5C, USP22, VCAN, VCL, VCP, VIM, WDR1, WNK1, YWHAZ, ZMIZ1, ZYX
